Set: CRCGN017_MCF10A.TP53.M_24H:I13
Species: Homo sapiens
Database: Harmonizome dataset Carcinogenome Chemical Perturbation Carcinogenicity Signatures
Description: trans-cinnamaldehyde 100.8 um perturbation at 24 h in MCF10A.TP53.M (Carcinogenome)
Set type: small molecule perturbation
Association: gene-small molecule perturbation associations by differential expression of gene following small molecule perturbation
Measurement: gene expression by L1000 assay

Increased expression (11):
PEX11A WFS1 MAMLD1 SLC1A4 SLC37A4 CNRIP1 IGFBP3 CCL2 NOSIP SAMHD1 PRKCQ

Decreased expression (9):
KRT14, GDF15, DIPK1A, KIF14, RNF167, HTRA1, HMG20B, CBR1, ID3
